BF-69-DN58_10uM
Homo sapiens, Harmonizome dataset NIBR DRUG-seq U2OS MoA Box Gene Expression Profiles

Dose=10uM (Novartis)

Set type: drug perturbation
Association: gene-drug perturbation associations by differential expression of gene following drug perturbation
Measurement: gene expression by RNA-seq

Increased expression (117):
C19orf33, CRYAB, KRT17, PPDPF, MYL2, C12orf57, HSPB1, CST3, MFAP2, VPS28, RPL28, RPL32, HDAC5, RHOC, RPS5, PHPT1, RPS18, RPL18A, RPS11, RPL31, COX8A, MDK, LGALS1, MFGE8, TMSB10,
TIMP1, RPL18, RABAC1, ATP6V0B, ID3, GRN, CD151, SCAND1, RPS15, RPS28, ANO9, RPS16, CKLF-CMTM1, TNNI3, RPS21, FAU, SMIM29, TMEM160, RPS29, SYTL1, CLU, MRPL13, NNMT, PPP1CA, MZT2B,
SRP14, BLOC1S1, RPS17, PPIB, RPL15, CTSB, RPL10A, GPC1, MYL6, BUD31, MAGED2, ARF5, RPS9, ZNF90, TNNT1, ACYP2, PRAF2, CALR, NPC2, UXT, COX5B, FAM89B, ZDHHC12, CMTM3, SELENOM,
GNB2, PTP4A3, ITGB5, SERF2, CORO1B, TAF10, ARPC4-TTLL3, SERPINH1, KRT14, CD81, STX10, MVP, YIF1B, CHCHD5, FXYD5, SSR4, COX6B1, UBA52, TSPO, SCARA3, ELOB, GUK1, EIF4E2, CKLF, FBXW5,
CKB, IFI27L2, CIB1, PTPMT1, ITPA, RPLP0, GSDMD, WNT6, IL18, LOXL1, NME3, EMC3, TNFRSF12A, APRT, IFITM3, MS4A15, CELSR3

Decreased expression (249):
COTL1 JPT1 SERTAD2 DNAJC5 SCD TBL2 TGFBR2 PCF11 MTHFD2 TOMM5 SLC7A1 CYCS INSIG1 CAPN2 OGFRL1 FDFT1 EIF2B3 NSD3 CASC3 MSMO1 RAN MSH6 ZKSCAN5 AGPAT5 DLL3
FAM107B KRT10 ZMPSTE24 YBX1 NDUFAF8 KIF2A KRT34 PROCR RAB3GAP2 NME1 LPIN1 UBE2D2 TCOF1 FOXK1 DBI PITHD1 S100A3 AFF4 NDC1 PSMB5 TM2D3 MRPL35 RPL22 L3MBTL2 GCFC2
GEMIN6 MYCBP MRPS18C NOP58 UBE2V1 TTC39C TEX2 GATAD1 PSMA7 DHX9 TERF2IP CCT3 SOAT2 AP1M2 DNAJA1 TIMM21 NBPF26 FRMD6 C17orf75 SOCS5 RABGGTB KIF23 ZRANB2 HSD17B7 DPM1
GADD45A RBM3 ACTR5 TMEM60 IQCC DHCR7 STRBP CCT4 PSMD9 FN3KRP SMIM3 GRK3 HSPA8 SDF2L1 PLEKHG4 PRDX3 LPIN2 DHRS2 FAN1 MBD1 SHISA9 EIF4G2 CERS6 SUSD1 OSGEPL1
MAGEF1 EAF1 CLDND1 UBTD2 MAP2K1 EFHD2 ELOC METTL2A NR1H3 HSP90AB1 TPM1 VEGFA CCNG2 METAP1 DBF4 BAG2 STRIP1 PAPSS2 TXNL4A PAIP1 HNRNPA2B1 THYN1 GLRX5 PABPN1 TPT1
BOLA3 ANKS6 SDHB BAHD1 SMIM20 PIGW TOR3A RPAP3 CENPV STAC TRAF3 ADGRL2 PFDN1 RRAS2 TIPRL CHCHD4 SC5D CTPS1 MOB4 PSMD6 PNN FBN2 RPIA TSR1 AP3M2
PHF20 TMEM138 FNDC3B HSPE1 TPD52L1 CUL3 TAF9 EIF2D C9orf40 BAG3 GTSF1 CCT5 PCGF6 RBBP8 GDAP2 DCP2 USP36 RSRP1 IGSF9 CCDC43 SLC5A6 MICOS10 PRXL2C MRPS15 RBX1
G2E3 KIF20B RABL6 SKI CMAS CAMK2G SUB1 UQCRH GLS2 SOD1 NDUFC2 EPHX2 RANBP2 CFH ST20-MTHFS TCAIM GLYAT POLR1B XPO1 TYW2 STYX HNRNPF LTV1 PGAM5 DEDD2
PAQR3 NOL8 SMC3 MFNG SH3D19 LAMTOR5 CDCA2 NDUFB6 NEU3 CCND2 TPST1 MGST1 PWP1 LBR CSNK1A1 PRMT6 PDCD2 MTPN UBE2D3 UIMC1 STAU1 XPO6 IQSEC1 RAP1B SLC25A3
TFRC ZFP41 DEPDC1 MACF1 PRAME FBXW7 C1QBP IDI1 RNF135 SPATS2L NCBP2AS2 TMX1 COPS6 RNF44 ALKBH1 HSPA9 CNIH1 IDH3A PDCD5 AASDHPPT SUFU SNU13 ZNF622 EIF1
